Signature: TRAMETINIB
Species: Homo sapiens
Database: PTMsigDB
Category: sites that change under a drug in P100 assays

Proteins with sites that go up (1):
- RPS6KA3 (ribosomal protein S6 kinase A3): S369 up; PMID 003162

Proteins with sites that go down (4):
- AHNAK (AHNAK nucleoprotein): S3426 down; PMID 003162
- KIAA0930 (KIAA0930): S304 down; PMID 003162
- NIBAN2 (niban apoptosis regulator 2): S692 down; PMID 003162
- PRRC2A (proline rich coiled-coil 2A): S1219 down; PMID 003162
